# CPC008 PC3 24H-ncgc00184891-01-10.0

Organism: Homo sapiens
Source: Enrichr library LINCS L1000 Chem Pert
Set type: genes differentially expressed after treatment with a drug or compound
Resource: https://clue.io/

Up-regulated or higher (75):
- CDH3 (cadherin 3)
- PPARG (peroxisome proliferator activated receptor gamma)
- IKZF1 (IKAROS family zinc finger 1)
- CA14 (carbonic anhydrase 14)
- SNCA (synuclein alpha)
- GAS2 (growth arrest specific 2)
- ACTL8 (actin like 8)
- GYS1 (glycogen synthase 1)
- CCDC93 (CCC complex scaffolding subunit CCDC93)
- AKR1A1 (aldo-keto reductase family 1 member A1)
- KIF5C (kinesin family member 5C)
- CDHR1 (cadherin related family member 1)
- AMACR (alpha-methylacyl-CoA racemase)
- DCAF10 (DDB1 and CUL4 associated factor 10)
- CTBP2 (C-terminal binding protein 2)
- NOL7 (nucleolar protein 7)
- NOP14-AS1 (NOP14 antisense RNA 1)
- C2CD5 (C2 calcium dependent domain containing 5)
- MVB12B (multivesicular body subunit 12B)
- SLC27A3 (solute carrier family 27 member 3)
- ANP32A (acidic nuclear phosphoprotein 32 family member A)
- ASRGL1 (asparaginase and isoaspartyl peptidase 1)
- APOE (apolipoprotein E)
- CCL25 (C-C motif chemokine ligand 25)
- CPD (carboxypeptidase D)
- AKIRIN2-AS1
- UBQLN2 (ubiquilin 2)
- CBLL1 (Cbl proto-oncogene like 1)
- HSD17B11 (hydroxysteroid 17-beta dehydrogenase 11)
- ATP6V0C (ATPase H+ transporting V0 subunit c)
- CLN5 (CLN5 lysosomal BMP synthase)
- ACSF2 (acyl-CoA synthetase family member 2)
- NUBP2 (NUBP iron-sulfur cluster assembly factor 2, cytosolic)
- MAIP1 (matrix AAA peptidase interacting protein 1)
- ASMTL (acetylserotonin O-methyltransferase like)
- ATF1 (activating transcription factor 1)
- ADCYAP1 (adenylate cyclase activating polypeptide 1)
- ARHGAP12 (Rho GTPase activating protein 12)
- CYP2W1 (cytochrome P450 family 2 subfamily W member 1)
- HNRNPH3 (heterogeneous nuclear ribonucleoprotein H3)
- OR2B2 (olfactory receptor family 2 subfamily B member 2)
- CD40 (CD40 molecule)
- GREM2 (gremlin 2, DAN family BMP antagonist)
- ADCY2 (adenylate cyclase 2)
- AKT1 (AKT serine/threonine kinase 1)
- ADH5 (alcohol dehydrogenase 5 (class III), chi polypeptide)
- CEP76 (centrosomal protein 76)
- GRID2 (glutamate ionotropic receptor delta type subunit 2)
- CHCHD7 (coiled-coil-helix-coiled-coil-helix domain containing 7)
- ERLIN1 (ER lipid raft associated 1)
- TRAP1 (TNF receptor associated protein 1)
- NR4A1 (nuclear receptor subfamily 4 group A member 1)
- CFH (complement factor H)
- PTK2B (protein tyrosine kinase 2 beta)
- FOXRED2 (FAD dependent oxidoreductase domain containing 2)
- C5 (complement C5)
- AMDHD2 (amidohydrolase domain containing 2)
- PAX4 (paired box 4)
- DPM2 (dolichyl-phosphate mannosyltransferase subunit 2, regulatory)
- PRCP (prolylcarboxypeptidase)
- UBE2C (ubiquitin conjugating enzyme E2 C)
- IL16 (interleukin 16)
- CHRNA9 (cholinergic receptor nicotinic alpha 9 subunit)
- CEP104 (centrosomal protein 104)
- PLCE1 (phospholipase C epsilon 1)
- ART3 (ADP-ribosyltransferase 3 (inactive))
- PRY (PTPN13 like Y-linked)
- JUN (Jun proto-oncogene, AP-1 transcription factor subunit)
- FBLN2 (fibulin 2)
- FAM149B1 (family with sequence similarity 149 member B1)
- C11orf71 (chromosome 11 open reading frame 71)
- ARHGAP28 (Rho GTPase activating protein 28)
- RRP8 (ribosomal RNA processing 8)
- CDKN2D (cyclin dependent kinase inhibitor 2D)
- FOXC2 (forkhead box C2)

Down-regulated or lower (55):
ABCC6 ADAM5 ADRB2 AKR1C1 ALDH9A1 ALDOA AMD1 APC2 APOE ARL1 ARSD ASB8 ATP6V1D BTBD3 C6orf62 CCDC81 CCL5 CCNK CD164 CLEC1B CNOT4 COLGALT2 COX5B CRK CTNND1
CYP2C9 DUSP4 EED EGFL6 EHMT1 FLAD1 FOLH1 GFI1B GPX7 GRN GUCY1A2 H2AC4 H2AC6 HLTF HMGCS1 IKBKE JMJD6 KCNK15 LSR MAPKAPK2 NR4A3 NRSN2 NTRK2 OXCT1 RAI14
RPL39L SACK1E TIMM17B UBE3C ZDHHC6
